# CA-56-VE74_0.01uM

Organism: Homo sapiens
Source: Harmonizome dataset NIBR DRUG-seq U2OS MoA Box Gene Expression Profiles
Set type: drug perturbation
Association: gene-drug perturbation associations by differential expression of gene following drug perturbation
Measurement: gene expression by RNA-seq

Dose=0.01uM, Ciprofloxacin (Novartis, 2764)

Increased expression (4):
TERT, RPS15A, THOC6, UNCX

Decreased expression (8):
- B4GALT3 (beta-1,4-galactosyltransferase 3)
- SH3BP4 (SH3 domain binding protein 4)
- RAB35 (RAB35, member RAS oncogene family)
- LIN7C (lin-7 cell polarity scaffold C)
- ELFN1 (extracellular leucine rich repeat and fibronectin type III domain containing 1)
- WBP11 (WW domain binding protein 11)
- CANT1 (calcium activated nucleotidase 1)
- CYB561D2 (cytochrome b561 family member D2)

Link: https://pubchem.ncbi.nlm.nih.gov/compound/2764
